Set: GLRX
Organism: Homo sapiens
Source: Enrichr library LINCS L1000 CRISPR KO Consensus Sigs
Set type: genes differentially expressed after knockdown, knockout, mutation or overexpression of the named gene
Resource: https://maayanlab.cloud/sigcom-lincs/#/Download

Up-regulated or higher (246):
ACKR3, ACP5, ADAT1, ADGRE1, ADGRE5, ADRB2, AIM2, ALAS2, APMAP, APOLD1, ARF6, ARPC1B, ATN1, ATP2B4, BCL2, BCL2A1, BIK, BMP7, C2CD5, CAV1, CAVIN3, CCDC91, CCN3, CD200, CDH1,
CDH3, CFI, CHI3L1, CLGN, CLIC2, CPB1, CREBL2, CTSB, CTSK, CXCL10, CXCL11, CXCL13, CYP7B1, DCPH1, DLK1, DNAJA3, DPY19L4, DUT, EFNB2, EGFL6, ELF1, EMX2, ENO2, ENOPH1, ENPP2,
ENPP4, EOGT, EREG, ERGIC2, ESR1, ETNK1, EXT1, F9, FIS1, FOSB, FOSL2, FZD6, GADD45A, GBP1, GC, GCH1, GEM, GGH, GIMAP4, GIMAP6, GINS1, GLIPR1, GOLT1B, GPNMB, GPR143,
GPR171, GPR183, GRB7, GRIA2, GSAP, GZMB, HBD, HCLS1, HNMT, HOXA5, HSPA1A, HSPA2, HSPB1, HSPH1, IARS2, IFI27, IFIT1, IFIT2, IFITM1, IFITM3, IL6R, ITGAV, ITGB2, KCNJ2, KDM3A,
KRT13, KRT14, KRT15, LAMC1, LAMP3, LAPTM4B, LGR5, LITAF, LRIG1, LRRC2, LSP1, LY75, LY96, LYN, LYPLA1, MAGEA10, MAGEA12, MAGEA3, MAGEA4, MAGEA6, MAL, MBL2, MBNL2, MCL1, MCUB,
MDFIC, MET, MKNK1, MLLT3, MMP12, MRPS28, MRPS35, MSL1, MVP, MYBL1, MYOF, NAV2, NDFIP1, NES, NETO2, NLRP2, ORAI3, OSTM1, OXTR, P2RY14, PDLIM4, PEA15, PENK, PGAP3, PHLDA1,
PLCB4, PLIN2, PLOD2, PON1, PPBP, PSAP, PTHLH, PTPRO, PUS7, PWP1, RAB38, RAD23B, RAD54B, RAI14, RAPGEF2, RCN1, RELB, RESF1, REV3L, RFTN1, RGS1, RIPOR2, RLF, RLN1, RND3,
ROBO1, RSAD2, RUBCNL, SAMSN1, SCARB2, SCG5, SDC4, SDCBP, SELENOP, SELL, SELPLG, SEMA4C, SERINC3, SERPIND1, SERPINI1, SIAH2, SLC2A1, SLC2A10, SLC38A1, SLC38A4, SLC5A6, SLC7A5, SNX10, SOX17, SPON2,
SRD5A1, ST6GALNAC2, STAT6, STK38L, SYT11, TAC1, TAGLN2, TARBP1, TDO2, TES, TGFBI, TLK2, TMEFF1, TMEM158, TMEM176B, TMX1, TNC, TNFRSF12A, TOGARAM1, TOP1, TOX, TPST2, TRAF3IP2, TRAF5, TRAK2,
TRIM58, TRMT1L, TSC22D1, TUBB2B, TWIST1, TXK, TXNDC9, TYRP1, UCP2, UQCC1, VEGFA, WEE1, WFDC2, XCL1, YWHAE, ZBTB10, ZFP36, ZIC1, ZNF267, ZNF395, ZNF43

Down-regulated or lower (246):
MARCKSL1, RFC2, SLC24A3, PPP1CA, CORO2A, BASP1, MALL, PDLIM3, GRB14, SLC16A6, SIM2, PRKAG2, SLC25A1, MFAP3L, ACLY, TFF1, CACNA1D, SERPINE2, COMP, DDX42, SLC31A2, MGLL, NKTR, NNMT, LCN2,
RFNG, CAST, DEFA4, CXCL8, RPS6KA2, TMC5, REG1A, FAM168B, RAP1GAP, MAPT, RARRES1, ZDHHC11, TRPM4, GLRX, TCN1, IL17RB, CSGALNACT1, ELN, CRELD2, COL10A1, RAB4A, G0S2, KIF20A, RASAL1, CDK5RAP3,
GSTA1, GNA11, VAV3, NUP85, RAB25, GMDS, YBX3, CRISP3, UQCRQ, SLC7A11, PDE9A, PGD, GSTM3, MXD4, IGLL1, HOXC6, IKZF1, LIPG, TAGLN, CFD, INHBA, DMTF1, DMBT1, COL5A2, FABP4,
HS3ST2, FLRT3, ENC1, CDH11, SLC25A5, ATP5PD, SCD, ACO2, LAMP5, ELANE, ARHGAP29, DBI, AGR2, P2RX5, CGA, NFATC3, MSMB, THBS4, CAMP, DKK1, CPS1, HLA-DMB, NPRL2, CD79A, CCN2,
TPSAB1, PRKCZ, CILP, GOLM1, HOXC10, TSPAN8, TESC, WWC1, SFRP4, AKR1C1, NR2F2, PAX6, P4HB, MXRA7, PDZK1, SLC27A2, GNB2, PCDH9, GRK2, APOA4, ZW10, LTF, PFKL, TRIM9, ATP5MC3,
MGP, HS3ST1, SLC6A14, PAX5, ITM2A, S100A9, NR2F1, RNASE3, RFC5, JUP, ACAT2, GPRC5C, PLXNB1, HES1, MZB1, TBC1D9B, FDXR, DHCR7, PUM1, NRGN, IL18, NID2, FOXC1, MAP7, RBBP4,
GLUL, OLFM1, UQCRH, COL5A1, NHERF1, NDRG1, IGFBP5, CRIP2, EIF2S3, LRCH4, TSPAN1, DLX2, CUX1, APOD, AKR1B10, CYFIP2, AP3S1, ACTA2, AKR1C2, BICC1, RCAN1, MLPH, VNN1, AKR1C3, TSPAN7,
STT3A, PPP3CA, PDZK1IP1, SPINK1, TFF3, SLPI, NTS, ADCY9, PILRB, CRLF1, PID1, MYH11, ASRGL1, LIMCH1, AKAP8L, TIMM9, AMDHD2, ZBTB16, SCGB2A2, NKX3-1, STK39, BAG3, EPHB6, FXYD2, SLC44A4,
NQO2, RAB40B, GGTLC1, TBL1XR1, SERPINB2, AKAP12, CARHSP1, SMARCD3, CRTC3, CANX, ZMAT3, KLK11, DCXR, SLC4A4, CXCL14, MUC1, C7, COL6A3, DGKD, FASN, HLA-DRA, ITM2C, GREM1, CASP2, AZU1,
JPT1, AEBP1, DGAT1, BGN, CYBA, SOX9, MTUS1, TMSB15A, GCNT3, GRAMD1B, MUC5B, NUSAP1, PCP4, RHOBTB3, KRT19, S100P, PMP22, TPSB2, CCDC92, CCL2, BLNK
